Set: MACIR
Species: Homo sapiens
Database: Harmonizome dataset CM4AI KOLF21J CRISPRi Gene Perturbation Atlas
Description: macrophage immunometabolism regulator (NCBI Entrez Gene Database, 90355)
Set type: gene perturbation
Association: gene-gene perturbation associations by differential expression of gene A following perturbation of gene B
Measurement: gene expression by RNA-seq

Increased expression (226):
CCDC177, BANF2, TMEM121, SLC4A1, SLC6A12, GSTM5, TRIM55, PARP15, FETUB, CHRND, CHIT1, MAPK11, SFXN3, FADS6, TMPPE, TEX46, PNPLA1, NEUROD2, SLC44A4, C18orf63, CYP26A1, CASQ1, IL2RB, GOLGA8R, LRTM3,
MMEL1, DRC5, OR56A4, HBA1, CCL5, SLC15A5, UCP1, ADGRE3, AZGP1, GRXCR2, HORMAD1, SOX18, NANOS2, RSPH6A, FAM90A1, LRG1, RLN3, EZHIP, LRRC61, RNF133, BHMT2, TAS2R13, OR2A25, OIT3, MOGAT3,
TDRD6, GRIA2, C19orf67, SHCBP1L, TRIM74, LCN12, SLC9C2, ANKRD34A, GNAT1, MAS1, FAM167A, OR56B2, CCN3, ANGPTL8, SEPTIN14, CES4A, OTOF, C3AR1, MCHR1, KRT86, RASD1, TEPSIN, KASH5, SPATA46, LY6S,
TEX53, TBC1D3I, DPEP2NB, MAP3K4-AS1, NOTCH2NLB, CALHM4, SMIM31, HOATZ, OR52E5, IMPG2, TAF1L, DAO, TNFRSF19, KLHL31, RLBP1, ATP13A4, ATP13A5, ZNF98, OR5P3, COX4I2, ANXA13, MSX2, TLR1, CNTN6, HNF1B,
ABCB11, GPR84, TAS1R1, NR0B1, MS4A13, MC1R, GDF10, INHBB, GAD2, PDK4, ZEB1, THBD, KCNN4, LYL1, NUPR1, C2CD4B, C22orf42, ALDH3B2, HPX, GML, CXCR5, NOG, LRRC36, ESAM, MAGEB17,
KLK7, SIRPD, TF, GJC2, CXorf58, ETV3L, OTP, GPR149, NKX6-2, ORM2, BCL2L15, DND1, F13B, VAV1, AGAP2, C7orf33, RBBP8NL, PIP, DMTN, AZIN2, C5AR2, ITPKA, ISX, TEX35, TMPRSS12,
THEM5, LY6G5C, IL10RA, PTCRA, PRAP1, TTC34, OR51I2, CEACAM20, TRPM5, CD34, TMEM86A, SPINT4, NLRP13, CD8A, KIF19, IL17B, OXER1, CEACAM21, PVALEF, RHBDL1, EOGT, SPMIP6, KCTD3, SOX3, SPTBN2,
MYL3, NACAD, TMEM100, AP5S1, RGS11, LAIR1, RIMS4, CEBPG, SKA3, ATE1, FIZ1, OTUD7B, NADK, SALL1, HDAC1, ARL6IP5, CRIP2, PCCA, CLPTM1, STK31, ZNF766, NLGN1, FAM111A, UST, ZNF205,
RPL7A, STIM2, KCNF1, TBX15, PRSS53, GNA12, MAT2B, ATCAY, ZNF320, MPHOSPH6, SMIM17, PCDHA13, PDP1, GRIA4, MAVS, LRP2BP, SPATA6L, TPD52, POLR2C, VAMP5, NKAIN3, UBE2Z, RFC4, ZNRF1, DRAM2,
KDM1A

Decreased expression (117):
- SYNM (synemin)
- NR1I2 (nuclear receptor subfamily 1 group I member 2)
- TFAP2E (transcription factor AP-2 epsilon)
- PKP3 (plakophilin 3)
- MUSTN1 (musculoskeletal, embryonic nuclear protein 1)
- GNA15 (G protein subunit alpha 15)
- FNDC1 (fibronectin type III domain containing 1)
- BTNL9 (butyrophilin like 9)
- CSAG3 (CSAG family member 3)
- MUSK (muscle associated receptor tyrosine kinase)
- PLB1 (phospholipase B1)
- SMCO3 (single-pass membrane protein with coiled-coil domains 3)
- CCDC87 (coiled-coil domain containing 87)
- TRPC5OS (TRPC5 opposite strand)
- CCNB3 (cyclin B3)
- OR10A2 (olfactory receptor family 10 subfamily A member 2)
- GJA9 (gap junction protein alpha 9)
- ZNF99 (zinc finger protein 99)
- GPR22 (G protein-coupled receptor 22)
- HAS1 (hyaluronan synthase 1)
- TTPA (alpha tocopherol transfer protein)
- LOC124903233 (uncharacterized LOC124903233)
- PKHD1L1 (PKHD1 like 1)
- RTBDN (retbindin)
- ADAM8 (ADAM metallopeptidase domain 8)
- GDPD3 (glycerophosphodiester phosphodiesterase domain containing 3)
- PDZRN4 (PDZ domain containing ring finger 4)
- DEPP1 (DEPP autophagy regulator 1)
- MINDY4B (MINDY family member 4B)
- CISH (cytokine inducible SH2 containing protein)
- MYOCOS (myocilin opposite strand)
- SMIM45 (small integral membrane protein 45)
- FMO2 (flavin containing dimethylaniline monoxygenase 2)
- RANBP3L (RAN binding protein 3 like)
- CBX8 (chromobox 8)
- LDLRAD2 (low density lipoprotein receptor class A domain containing 2)
- HDAC10 (histone deacetylase 10)
- CNTN2 (contactin 2)
- FPR3 (formyl peptide receptor 3)
- NPIPA5 (nuclear pore complex interacting protein family member A5)
- C5 (complement C5)
- CFAP69 (cilia and flagella associated protein 69)
- MFN1 (mitofusin 1)
- C18orf32 (chromosome 18 open reading frame 32)
- EIF3B (eukaryotic translation initiation factor 3 subunit B)
- ZNF277 (zinc finger protein 277)
- EIF1B (eukaryotic translation initiation factor 1B)
- TCL1A (TCL1 family AKT coactivator A)
- RUNX2 (RUNX family transcription factor 2)
- ARID5A (AT-rich interaction domain 5A)
- CBLN1 (cerebellin 1 precursor)
- TMEM81 (transmembrane protein 81)
- TENT4B (terminal nucleotidyltransferase 4B)
- RENBP (renin binding protein)
- SMOC1 (SPARC related modular calcium binding 1)
- AK7 (adenylate kinase 7)
- CYB5R4 (cytochrome b5 reductase 4)
- TNRC6C (trinucleotide repeat containing adaptor 6C)
- SEPTIN10 (septin 10)
- PCED1A (PC-esterase domain containing 1A)
- MPHOSPH10 (M-phase phosphoprotein 10)
- PCK2 (phosphoenolpyruvate carboxykinase 2, mitochondrial)
- MSS51 (MSS51 mitochondrial translational activator)
- UBTD2 (ubiquitin domain containing 2)
- FTCDNL1 (formiminotransferase cyclodeaminase N-terminal like)
- DDX60L (DExD/H-box 60 like)
- PIGC (phosphatidylinositol glycan anchor biosynthesis class C)
- TSEN15 (tRNA splicing endonuclease subunit 15)
- NELFCD (negative elongation factor complex member C/D)
- GCNT2 (glucosaminyl (N-acetyl) transferase 2 (I blood group))
- SLC1A1 (solute carrier family 1 member 1)
- MX2 (MX dynamin like GTPase 2)
- NGDN (neuroguidin)
- LOC124904542 (uncharacterized LOC124904542)
- BEST2 (bestrophin 2)
- SLC26A3 (solute carrier family 26 member 3)
- PNMA6A (PNMA family member 6A)
- PLEKHN1 (pleckstrin homology domain containing N1)
- TNFSF13 (TNF superfamily member 13)
- VPS13B (vacuolar protein sorting 13 homolog B)
- TPRG1L (tumor protein p63 regulated 1 like)
- RPS19 (ribosomal protein S19)
- WLS (Wnt ligand secretion mediator)
- AP3M1 (adaptor related protein complex 3 subunit mu 1)
- PAFAH1B1 (platelet activating factor acetylhydrolase 1b regulatory subunit 1)
- PNKP (polynucleotide kinase 3'-phosphatase)
- ARL5B (ARF like GTPase 5B)
- PMVK (phosphomevalonate kinase)
- CDK6 (cyclin dependent kinase 6)
- CRTC1 (CREB regulated transcription coactivator 1)
- EXOSC4 (exosome component 4)
- DELE1 (DAP3 binding cell death enhancer 1)
- SMIM12 (small integral membrane protein 12)
- NR2F6 (nuclear receptor subfamily 2 group F member 6)
- LEFTY2 (left-right determination factor 2)
- ZNF700 (zinc finger protein 700)
- NUDT3 (nudix hydrolase 3)
- CNOT6L (CCR4-NOT transcription complex subunit 6 like)
- ZNF530 (zinc finger protein 530)
- TSPYL4 (TSPY like 4)
- MAPK4 (mitogen-activated protein kinase 4)
- INAFM1 (InaF motif containing 1)
- DENND1C (DENN domain containing 1C)
- RPL27A (ribosomal protein L27a)
- ROCK1 (Rho associated coiled-coil containing protein kinase 1)
- GNAS (GNAS complex locus)
- MED22 (mediator complex subunit 22)
- KCTD19 (potassium channel tetramerization domain containing 19)
- THAP3 (THAP domain containing 3)
- LYPLA2 (lysophospholipase 2)
- FAM169A (family with sequence similarity 169 member A)
- CELF1 (CUGBP Elav-like family member 1)
- ZNHIT6 (zinc finger HIT-type containing 6)
- CLUH (CLUH binding protein of NUMT mRNA)
- GABARAPL1 (GABA type A receptor associated protein like 1)
- GMEB2 (glucocorticoid modulatory element binding protein 2)
- CACHD1 (cache domain containing 1)
